# tiratricol-2259

Organism: Homo sapiens
Source: Harmonizome dataset CMAP Signatures of Differentially Expressed Genes for Small Molecules
Set type: small molecule perturbation
Association: gene-small molecule associations by differential expression of gene following small molecule perturbation
Measurement: gene expression by microarray

Increased expression (100):
- AGO4 (argonaute RISC component 4)
- AKAP11 (A-kinase anchoring protein 11)
- ALCAM (activated leukocyte cell adhesion molecule)
- ALPK1 (alpha kinase 1)
- ANXA2P1 (annexin A2 pseudogene 1)
- APC (APC regulator of Wnt signaling pathway)
- AQP6 (aquaporin 6)
- ARPIN (actin related protein 2/3 complex inhibitor)
- ASAP3 (ArfGAP with SH3 domain, ankyrin repeat and PH domain 3)
- ATF7IP (activating transcription factor 7 interacting protein)
- ATM (ATM serine/threonine kinase)
- BET1L (Bet1 golgi vesicular membrane trafficking protein like)
- BLTP1 (bridge-like lipid transfer protein family member 1)
- C3 (complement C3)
- CBFA2T2 (CBFA2/RUNX1 partner transcriptional co-repressor 2)
- CCL17 (C-C motif chemokine ligand 17)
- CCND2 (cyclin D2)
- CD53 (CD53 molecule)
- CHRNA6 (cholinergic receptor nicotinic alpha 6 subunit)
- CLBA1 (clathrin binding box of aftiphilin containing 1)
- CLCN7 (Cl-/H+ antiporter 7)
- CR1 (complement C3b/C4b receptor 1 (Knops blood group))
- CTNNA1 (catenin alpha 1)
- CTNNA2 (catenin alpha 2)
- CTSF (cathepsin F)
- CYLC1 (cylicin 1)
- CYP4F2 (cytochrome P450 family 4 subfamily F member 2)
- DIAPH2-AS1 (DIAPH2 antisense RNA 1)
- DMC1 (DNA meiotic recombinase 1)
- DNAJC16 (DnaJ heat shock protein family (Hsp40) member C16)
- DNASE2B (deoxyribonuclease 2 beta)
- DOK4 (docking protein 4)
- DTNB (dystrobrevin beta)
- DYSF (dysferlin)
- FBXO4 (F-box protein 4)
- FBXW10B (F-box and WD repeat domain containing 10B)
- FRMPD1 (FERM and PDZ domain containing 1)
- GJA4 (gap junction protein alpha 4)
- GLB1L (galactosidase beta 1 like)
- GNG11 (G protein subunit gamma 11)
- GNL3L (G protein nucleolar 3 like)
- GRM8 (glutamate metabotropic receptor 8)
- HDC (histidine decarboxylase)
- HOXA1 (homeobox A1)
- HOXB2 (homeobox B2)
- KANK1 (KN motif and ankyrin repeat domains 1)
- KLF6 (KLF transcription factor 6)
- LIMD1 (LIM domain containing 1)
- LINC00260 (long independently transcribed non-coding RNA 260)
- LPAR3 (lysophosphatidic acid receptor 3)
- LRP12 (LDL receptor related protein 12)
- LRRFIP1 (LRR binding FLII interacting protein 1)
- MAPRE3 (microtubule associated protein RP/EB family member 3)
- MPP1 (MAGUK p55 scaffold protein 1)
- MRC2 (mannose receptor C-type 2)
- MYLK (myosin light chain kinase)
- NDUFA2 (NADH:ubiquinone oxidoreductase subunit A2)
- NEU3 (neuraminidase 3)
- NLRP3 (NLR family pyrin domain containing 3)
- OGA (O-GlcNAcase)
- PCDH1 (protocadherin 1)
- PDHA2 (pyruvate dehydrogenase E1 subunit alpha 2)
- PILRA (paired immunoglobin like type 2 receptor alpha)
- PIP (prolactin induced protein)
- PPP2R5B (protein phosphatase 2 regulatory subunit B'beta)
- PRB1 (proline rich protein BstNI subfamily 1)
- PRKCI (protein kinase C iota)
- PTAFR (platelet activating factor receptor)
- PTCRA (pre T cell antigen receptor alpha)
- PTHLH (parathyroid hormone like hormone)
- QTMAN (queuosine-tRNA mannosyltransferase)
- RALGPS2 (Ral GEF with PH domain and SH3 binding motif 2)
- RAPGEF5 (Rap guanine nucleotide exchange factor 5)
- RELN (reelin)
- RHOH (ras homolog family member H)
- RNF126P1 (ring finger protein 126 pseudogene 1)
- SAG (S-antigen visual arrestin)
- SBNO1 (strawberry notch homolog 1)
- SEMA3F (semaphorin 3F)
- SEMA7A (semaphorin 7A (JohnMiltonHagen blood group))
- SEZ6L (seizure related 6 homolog like)
- SIRT4 (sirtuin 4)
- SLC16A4 (solute carrier family 16 member 4)
- SLC17A7 (solute carrier family 17 member 7)
- SLC25A30 (solute carrier family 25 member 30)
- SLC6A3 (solute carrier family 6 member 3)
- SLC7A11 (solute carrier family 7 member 11)
- SLC7A8 (solute carrier family 7 member 8)
- SLCO2A1 (solute carrier organic anion transporter family member 2A1)
- SNAP25 (synaptosome associated protein 25)
- SNX13 (sorting nexin 13)
- SOX2 (SRY-box transcription factor 2)
- SRGN (serglycin)
- TFAP2A (transcription factor AP-2 alpha)
- TMEM63A (transmembrane protein 63A)
- TNFRSF25 (TNF receptor superfamily member 25)
- TRA (T cell receptor alpha locus)
- VPS37A (VPS37A subunit of ESCRT-I)
- ZFP64 (ZFP64 zinc finger protein)
- ZNF451 (zinc finger protein 451)

Decreased expression (99):
ABCA7, AGPAT3, ARHGDIB, AUTS2, BAHCC1, BAHD1, BATF, BHLHE41, CACNA2D2, CCDC9, CCNT1, CD80, CDHR2, CHKB, CILP, CLSPN, CRIP1, CRLF1, DBF4B, DNAJA4, DNAJC28, DUSP13B, EVA1B, FAM131A, FARP2,
FUT4, GABRR2, GADD45G, GLRA1, GNAZ, GNG13, GRAMD1C, GRPR, GSTCD, H1-3, H2AC15, H4C3, HDAC11, HIVEP3, HLA-DMA, JPH3, KCNN2, KDM8, KIR2DS1, LAMP3, MALL, MAPK10, MBNL3, MDM4, MEFV,
METTL16, MTA2, NLK, NME5, NPM3, NUP62CL, NYNRIN, ODAD2, PACS1, PCSK7, PGGHG, PLA2G3, PLEKHO2, PRAMEF11, PYHIN1, RFXAP, RPL10L, RUNDC3B, S100A9, SCN1B, SCRN3, SGCG, SGTA, SH3TC1, SIRT2,
SKI, SLC27A6, SLC30A3, SLC38A12, SLC46A3, SLC67A1-AS, SLC7A2, SNTA1, STMN3, STX1A, TARP, TBKBP1, TICAM1, TMEM209, TMLHE, VPS50, WBP2, WDR91, YY2, ZNF350, ZNF37BP, ZNF428, ZNF747, ZNF862
